# dicoumarol-3848

Organism: Homo sapiens
Source: Harmonizome dataset CMAP Signatures of Differentially Expressed Genes for Small Molecules
Set type: small molecule perturbation
Association: gene-small molecule associations by differential expression of gene following small molecule perturbation
Measurement: gene expression by microarray

Increased expression (99):
A4GALT, AAGAB, ABCA2, ABCA7, ACVR1B, ANKFY1, BLZF1, BUB1, C5AR1, CAPG, CC2D1A, CDC25A, CDK14, COL1A1, COL4A2, CTNS, DAPK3, DHX34, DNAJC28, DST, EHD2, ELAC2, ESR1, ETV4, EYA3,
EZR, FADS2, FBLN1, FKRP, FLRT2, FUS, GABBR1, GLIPR1, GLYR1, GPER1, GPRIN2, GSN, HERC4, HFE, HLF, HNRNPM, ICOSLG, IGHG1, ING4, KCNH2, KHDRBS3, KIF1C, KLHL25, KMT2A, KRT19P2,
LAMP1, LMAN1, LSS, MASP1, MCM3AP, MCOLN1, MCPH1, MED16, MID1, MON1B, MST1, NAB2, NCOR2, NFRKB, NTRK1, NUP50, OR10J1, PIK3IP1, PLK4, PRMT2, PTPN11, RB1, RBM5, RCAN3, RNF126P1,
RRBP1, RRN3P1, RXRB, SAFB, SAYSD1, SIRT4, SLC16A3, SMARCA4, SP100, STAT4, SVEP1, TAF6L, TBX5, TEF, TGFBR2, THBS1, TMCC2, TNFRSF25, TRAF4, TRIL, TTLL4, WASL, ZER1, ZNF324

Decreased expression (97):
LIF, ZDHHC14, H1-5, RNF208, CCDC9, TRIM21, FILIP1L, FBXO31, PLEKHS1, ANKH, PLCB3, NXPH4, GAMT, DNAH17, LHX1, H4C6, MMP3, PITPNM1, GNAT2, ZNF204P, JMJD4, RIN1, IFNA14, CGA, TOR4A,
HOXB2, FGF4, PTPRCAP, GK3, DNMT3A, B3GALT4, OVGP1, ZNF696, DEF6, H4C3, GPR21, RALGPS2, SLC52A1, VASH1, RAB3A, B9D2, FBXL2, TAOK1, EPHB6, MALL, RAB40C, ZNF862, AHNAK2, SSR3, PLA2G4C,
CHRM3, SMARCD3, TNFRSF13B, PMEL, FAABTP, ZNF34, TONSL, SGTA, STIM1, STAB2, KLF7, HEY2, NALF1, ANKRD36, STARD8, FGL1, FXYD5, RAB3IL1, THRAP3, C4BPA, ANKRD2, NLRX1, SPINK5, CTNNB1, ARPIN,
CGREF1, TRPV1, DCAF4, MEFV, KCNS1, RPL10L, C19orf73, BFSP1, FAM53B, ZNF580, PLCD1, TBL1Y, PYCR3, RELN, NOCT, PLAAT4, SERPINB5, CYP4F11, EXD3, MID1IP1, GSTA4, MYL11
